Gene list: sirolimus-921
Species: Homo sapiens
Database: Harmonizome dataset CMAP Signatures of Differentially Expressed Genes for Small Molecules
Set type: small molecule perturbation
Association: gene-small molecule associations by differential expression of gene following small molecule perturbation
Measurement: gene expression by microarray

Increased expression (98):
- ADGRE2 (adhesion G protein-coupled receptor E2)
- AFG2B (AAA ATPase AFG2B)
- AHNAK2 (AHNAK nucleoprotein 2)
- AKAP13 (A-kinase anchoring protein 13)
- AKAP7 (A-kinase anchoring protein 7)
- ANKRD2 (ankyrin repeat domain 2)
- APOE (apolipoprotein E)
- ARFGEF2 (ARF guanine nucleotide exchange factor 2)
- ARL4C (ARF like GTPase 4C)
- ASB1 (ankyrin repeat and SOCS box containing 1)
- CA4 (carbonic anhydrase 4)
- CALD1 (caldesmon 1)
- CD52 (CD52 molecule)
- CD96 (CD96 molecule)
- CDKAL1 (CDKAL1 threonylcarbamoyladenosine tRNA methylthiotransferase)
- CDKN1C (cyclin dependent kinase inhibitor 1C)
- CENPQ (centromere protein Q)
- CLBA1 (clathrin binding box of aftiphilin containing 1)
- COL1A1 (collagen type I alpha 1 chain)
- COL4A5 (collagen type IV alpha 5 chain)
- CPPED1 (calcineurin like phosphoesterase domain containing 1)
- CRELD1 (CRELD disulfide isomerase 1)
- CTSF (cathepsin F)
- CTTN (cortactin)
- CUL9 (cullin 9)
- CYP1A1 (cytochrome P450 family 1 subfamily A member 1)
- DBT (dihydrolipoamide branched chain transacylase E2)
- DUSP4 (dual specificity phosphatase 4)
- DZIP3 (DAZ interacting zinc finger protein 3)
- EPB41L4B (erythrocyte membrane protein band 4.1 like 4B)
- EPHB2 (EPH receptor B2)
- EPHX2 (epoxide hydrolase 2)
- EXTL3 (exostosin like glycosyltransferase 3)
- FBXL2 (F-box and leucine rich repeat protein 2)
- FEZ1 (fasciculation and elongation protein zeta 1)
- FUT6 (fucosyltransferase 6)
- GPATCH2L (G-patch domain containing 2 like)
- GREB1L (GREB1 like retinoic acid receptor coactivator)
- GSTA3 (glutathione S-transferase alpha 3)
- HFE (homeostatic iron regulator)
- HSPB6 (heat shock protein family B (small) member 6)
- HTR7 (5-hydroxytryptamine receptor 7)
- HUWE1 (HECT, UBA and WWE domain containing E3 ubiquitin protein ligase 1)
- IFT25 (intraflagellar transport 25)
- INO80B (INO80 complex subunit B)
- KIF25-AS1 (KIF25 antisense RNA 1)
- KLF13 (KLF transcription factor 13)
- KLHL23 (kelch like family member 23)
- KLHL24 (kelch like family member 24)
- KLHL28 (kelch like family member 28)
- LDLRAD4 (low density lipoprotein receptor class A domain containing 4)
- LOC644450
- LPXN (leupaxin)
- MEP1B (meprin A subunit beta)
- MST1 (macrophage stimulating 1)
- MXD4 (MAX dimerization protein 4)
- MYLK (myosin light chain kinase)
- NEK9 (NIMA related kinase 9)
- NPFFR1 (neuropeptide FF receptor 1)
- PADI3 (peptidyl arginine deiminase 3)
- PBXIP1 (PBX homeobox interacting protein 1)
- PPARD (peroxisome proliferator activated receptor delta)
- PPP2R5B (protein phosphatase 2 regulatory subunit B'beta)
- PRDX2 (peroxiredoxin 2)
- PRKD3 (protein kinase D3)
- PSMB1 (proteasome 20S subunit beta 1)
- PTPRF (protein tyrosine phosphatase receptor type F)
- RECQL5 (RecQ like helicase 5)
- RGS6 (regulator of G protein signaling 6)
- RNF208 (ring finger protein 208)
- RPL10 (ribosomal protein L10)
- RPS6KA5 (ribosomal protein S6 kinase A5)
- RTN2 (reticulon 2)
- SC5D (sterol-C5-desaturase)
- SCUBE3 (signal peptide, CUB domain and EGF like domain containing 3)
- SFI1 (SFI1 centrin binding protein)
- SIK1 (salt inducible kinase 1)
- SLC16A3 (solute carrier family 16 member 3)
- SLC25A16 (solute carrier family 25 member 16)
- SPINK5 (serine peptidase inhibitor Kazal type 5)
- SPON2 (spondin 2)
- SUGP1 (SURP and G-patch domain containing 1)
- SURF1 (SURF1 cytochrome c oxidase assembly factor)
- SWAP70 (switching B cell complex subunit SWAP70)
- TCF7L2 (transcription factor 7 like 2)
- TDRD12 (tudor domain containing 12)
- THBS3 (thrombospondin 3)
- TLE1 (TLE family member 1, transcriptional corepressor)
- TMEM209 (transmembrane protein 209)
- TRA2A (transformer 2 alpha homolog)
- TSR3 (TSR3 ribosome maturation factor)
- TUBA3C (tubulin alpha 3c)
- UPF3A (UPF3A regulator of nonsense mediated mRNA decay)
- VPS50 (VPS50 subunit of EARP/GARPII complex)
- WDR1 (WD repeat domain 1)
- ZCCHC24 (zinc finger CCHC-type containing 24)
- ZNF451 (zinc finger protein 451)
- ZNF783 (zinc finger protein 783)

Decreased expression (98):
BYSL, RAB33B, MMP9, PPAN, SYBU, EAF2, PRICKLE3, GTF2A1, CORO1A, CCDC85C, HDAC4, POLH, GNA13, SULT2B1, KCTD20, PLEKHM2, NAG18, KATNBL1, BBS7, ZNF268, FJX1, IL17RA, RPP25, TRMU, MAFG,
H2AC17, TPST1, SCAND1, NFE2L3, GPALPP1, SYT17, SRRD, CASP3, PCBP4, MAPK12, DDX31, TRAPPC14, DDA1, WDR4, EMC7, BRAF, ZKSCAN3, GTF3C5, DNAAF2, NUS1P3, SMARCD3, ASPHD1, ZBTB48, FAAP24, MAP3K2,
HYI, ARHGAP11A, ADAM15, IMPA1, SLC2A8, CHAC1, ZNF552, MORC3, MIR22HG, CDK20, USB1, ZNF35, RIGI, MBTPS2, AVPI1, TMPRSS3, C6orf47, METTL8, CEBPA, PLA2G3, P3H1, ZNF76, UTP20, PGPEP1, UBQLN4,
MRPL44, PDGFRL, TMEM51, DMTF1, RPL23AP7, SAMD9, PDZRN3, PLD2, SERPINF1, PIM2, ZBTB22, PCDHB13, PALS2, ZNF34, SH2B3, HSPA2, L2HGDH, ZCCHC10, ARHGAP45, STIM1, KRT15, MTA2, ETAA1
